# TOB2

Organism: Homo sapiens
Source: Harmonizome dataset CM4AI KOLF21J CRISPRi Gene Perturbation Atlas
Set type: gene perturbation
Association: gene-gene perturbation associations by differential expression of gene A following perturbation of gene B
Measurement: gene expression by RNA-seq

transducer of ERBB2, 2. TOB2 belongs to the TOB (see TOB1; MIM 605523)/BTG1 (MIM 109580) family of antiproliferative proteins, which are involved in the regulation of cell cycle progression.[supplied by OMIM, Apr 2004] (NCBI Entrez Gene Database, 10766)

Increased expression (211):
RFX6, NHLRC1, KASH5, C11orf91, CCDC9B, ARHGAP36, ZBTB42, AKNAD1, FAM131C, LRRC56, FBXO40, ENTPD3, GPR12, ATP5MGL, SYT5, TLDC2, ABCA4, CCDC83, LRRC26, DHRS9, NAT2, TEX101, MYLK2, DCAF4L1, CD160,
DNASE1L3, CD19, SPDYE6, RAB44, DUXB, ACOT1, SLC26A4, ZSCAN5B, TXLNB, SLC22A10, NTRK1, PRSS41, CD69, F2, DRGX, GNRHR, HIC1, CRYGA, SLC37A2, TAS2R10, MS4A14, GNAT3, SOX18, OR10A6, TKTL2,
UCP1, LRRC10B, APOA2, DIRAS3, GPR22, CAPS, OR9H1, AJM1, SLURP2, CAVIN2, GIPC3, TMOD4, ZNF728, C3AR1, MCHR2, TAFA3, DIPK1C, CIMIP2B, SPATA31F3, FAM237A, C1orf232, SPMIP3, CD8B2, AKAIN1, UBE2L5,
ELOVL3, DNAAF1, FIMP1, TIMD4, OOSP1, EXOC3L4, SLC12A3, ARL14EPL, TFEC, SIM2, AMY1C, GPR132, GPR83, CEACAM8, SMLR1, C20orf202, ACSL4, TSPAN1, GCSAM, IL16, GDF6, CFAP99, PCDHGA4, TP53AIP1, HTR1B,
DMRT3, PAG1, GSTA1, PRSS33, GPR62, CIDEA, LCT, LIMS3, CROCC2, SCN3A, CARNS1, ROM1, PPEF2, HK3, HAMP, PRPH, COX6A2, MUC17, APOC4, APOC2, ANP32B, CAMK2A, TEKT3, KLF2, AQP7,
DHH, KLHL6, SERPINB11, C20orf144, CST7, GALNTL5, RNF223, IBSP, C4BPB, SERPINB2, ABRA, NT5C1B, CD3E, KCNA5, MGP, MEIG1, TWIST1, GPT, DKK1, PDK4, GCNT3, EPHB3, SPAG6, ISLR2, SPINT4,
MOG, ALLC, SLCO1C1, CD28, DLX6, PSG3, POPDC2, ZBED6, LRRC74B, FGF10, SLC5A11, PVALEF, SHBG, KIAA0930, NAPB, CALN1, MVB12B, NUMB, NPIPB7, TTC3, JDP2, TMEM132E, MAF, PFDN1, EDA,
RGS19, PGD, AMH, TPCN1, AKAP8, HPX, NFAM1, GDE1, TUBB, CDCA8, CCDC86, CD177, FABP12, GPAT3, GRIN2C, MPDZ, FERMT3, PCP4L1, SFRP4, SLC5A8, IMPACT, IDH3B, ZBTB2, NUP58, MAGEE1,
SELENOF, RBP5, N4BP2L2, KHDC1, MICALL1, ISCA1, SLC51A, CFAP58, TRDMT1, GLI1, TMEM158

Decreased expression (115):
SHC2, KCNJ2, HEY1, GHRHR, LOC114841035, IL2RB, KCNIP3, FLI1, MANSC4, KRTAP13-4, GGN, IL33, TGM1, TOMM5, LY6G5C, DGAT2L6, CHRM4, CIMAP1D, RSPH6A, SLC26A7, CATSPERZ, CPHXL2, C3orf80, TRIM68, OAS3,
FPR3, SLC22A14, P2RY6, SIX1, HMGCLL1, AGTR1, LURAP1L, HTR6, ZNF503, PCDHGB1, CLEC4D, IL9R, LMOD2, DEFB107B, PPP1R27, GNA15, ZNF628, SLC36A2, TEX11, CHIT1, LY6G6C, ITGAM, ABCB1, SMAD9, SH3BGRL,
ABCB5, UPF3B, SDCBP2, MOB3C, ADA, CYP39A1, GK5, SAP25, HEATR5B, GNS, ATP6V1H, POU5F1, ROBO2, CLDND1, TMEM41B, CALHM2, LRRC47, SVBP, IPMK, POLD1, TIMM8B, DCTN2, SLIT1, SYNM, CCDC62,
TMEM171, CBR3, VWC2L, C17orf114, FHDC1, MPDU1, SYT6, PSMB2, ADGRF3, LRRC8C-DT, ART4, TRIP13, SFMBT2, RPS25, RPS6, SAP30BP, TACO1, ST8SIA3, FAM131B, EEF1AKMT3, ZBTB8B, ALG9, CD7, FUT3, MOV10,
FNBP4, MYL12B, MAP3K8, GARIN5A, CCDC8, POLG2, MLYCD, MUTYH, SLC9B2, ZNF572, ERCC6L, CYSTM1, BLACAT1, TRIOBP, NGDN
